ARL6IP1
Homo sapiens, CM4AI KOLF21J CRISPRi Gene Perturbation Atlas, Harmonizome

Up-regulated genes (188):
IL23R, MRPL42, CYTH4, ENTPD8, ASB4, RBM4, EFCAB9, LEPROT, TMEM235, RPS7, GHR, FIBCD1, FRMPD1, ASIC3, SPRY1, ERV3-1, MS4A6E, PCDHGB4, MS4A18, SERPINB4, THTPA, ABCA9, DHTKD1, PHOX2A, DMBX1,
PRPH, FAM153A, MIOX, MMP13, SH3TC1, FGFBP1, GPR21, KLK12, C16orf78, PASD1, PRSS38, SDSL, ETNPPL, IGFL2, KLHL1, CD226, OVOL3, LTA, ZNF121, NUGGC, VCX3A, CSTA, SCNN1B, YIPF7, NBPF9,
OR7C1, UTP18, FNDC1, TMEM121, CUEDC2, AQP9, SSTR4, TACSTD2, MC5R, PNLIPRP2, LOC124903233, DENND11, OR13A1, TMPRSS11A, LPIN2, ENTHD1, DPEP3, SLC22A16, ELOVL2, CCR8, CD44, HPGDS, TPPP3, CFAP47, HBM,
FGL2, STARD6, CCDC102B, GJD2, CCN4, PCDHGA6, MCCC1, TFEC, DIPK2A, HSD3B7, RASSF6, OR9K2, ELF2, TUBB4A, SPRR2F, CHAD, ADAM7, LTF, HAGH, CATIP, ITGAL, MYO5C, PITX2, CYLC1, PCARE,
LYNX1, TNN, SELP, ACTL10, MST1R, CD8B, SHISA8, PRB1, CABP7, INPP5F, CD177, TAS1R2, CST7, SHOX2, TBXT, KIF3B, LMO7, SLCO1B3, TACO1, MUC20, CFAP73, INTS1, VAX2, PLA2G4E, LPO,
CCDC9B, CYP4V2, LY6K, LMX1B, ACSM3, TCHP, SPDEF, COPB2, CXCL13, MGAM2, KLHL28, PKP1, HLA-DQB2, MEIG1, TEKT2, LVRN, LRG1, FNDC7, ADGB, MS4A2, BATF, SH2D1A, KCNK9, SLC27A5, ESAM,
UTS2R, TMEM129, TGM4, RBPJL, CEACAM20, GPR55, OGFR, PCDHB9, TBX15, P2RY2, ATXN7L3B, TNFRSF21, ITK, OR52K1, RUNX1, RIMBP2, GNA15, VTCN1, THRAP3, KRTAP12-1, EAPP, ATP2B3, CSAG1, RNF224, SAA1,
BSX, ZNF511, COX7A1, NAA11, ZBED4, PSORS1C2, EMC4, CNKSR3, FKBP3, NMUR2, BFSP2, NLRP8, TMPRSS6
